Cytosporone-B
Homo sapiens, Enrichr library LINCS L1000 Chem Pert Consensus Sigs

Set type: genes differentially expressed after treatment with a drug or compound
Resource: https://maayanlab.cloud/sigcom-lincs/#/Download

Up-regulated or higher (249):
RASA1, ATP2C1, EGR3, FRY, CSGALNACT1, CXCL1, PRAME, EREG, MCM3, ARNT2, CNN3, MLLT11, NRP1, PLCB1, LAPTM4B, FOCAD, TSPAN8, COL1A2, AGTR1, DCK, VLDLR, SLC11A2, CXCL11, TPPP3, DOCK4,
PLEKHB1, MYO10, HOXA10, NEK2, TGM2, TM4SF1, LOX, CD1E, MECOM, IRAK3, RTN1, TASOR, TMEM106C, PCSK1, UBE3C, POSTN, PLTP, COL4A6, COL15A1, SLC4A2, AKR1C2, ADAMDEC1, UXS1, REG3A, RACGAP1,
IDO1, ATP6V1D, ABCC2, PICALM, CADM1, KIF20A, BNIP3, PRKAR1A, GGH, CCT3, PLCL2, GIMAP6, EXOC7, TFEC, TBL1XR1, RRM2, ITK, MED24, PITRM1, CCL8, ACP5, TCF12, EFHD2, COCH, CTSC,
STC1, CXCL8, ASPH, GLIPR1, SLC4A4, MAGEA3, IARS2, CCR2, TMEM158, PAM, MSMB, PFN2, SNX10, GIMAP4, CHN1, CD9, ANKRD10, LGALS2, SMC2, IER3, C1QTNF3, RCAN2, DST, ROCK2, HMGA2,
CLDND1, PKM, MAP3K5, ZWINT, B4GALT3, SERPINI1, YWHAE, SFRP1, ASAH1, MELK, PLAT, ATP6V0E2, RNPS1, TCIM, APOBEC3B, SPAG1, MET, FKBP4, COL4A5, DEFA5, MMP1, LPXN, ST18, SELL, NOX4,
ZEB2, AKR1C3, TNFSF10, A2M, SGMS1, SCN3A, REG1A, INAVA, NPTN, EXT1, HDAC4, CCNB1, PFKP, PSMB5, NECTIN3, PLEKHA5, ENO2, ELP1, RARRES1, APLP2, SMAD7, PRC1, SLC2A3, MYO5C, BTBD3,
GRIA2, GRB7, ST3GAL6, PCNA, CXCL9, MFHAS1, SUV39H1, PTGS2, AFP, PLXNA2, SPRED2, TOX3, KAT2B, CALB1, ANPEP, CD69, SVIL, VGLL4, APOD, PIP5K1B, LIF, NEK7, CDC20, SPART, ASPM,
C1S, CXCL10, GZMA, CRYM, LUC7L3, ALDH1A2, ANP32A, FOSL1, PFKM, EPB41L3, DUSP2, CHN2, ABCC4, TSPAN7, POLE2, CCL19, PRRX1, LGALS8, CCL20, FZD6, WFDC2, TYMS, NDRG1, LGR5, P2RY14,
MCM10, NUSAP1, TRIP13, ATP8A1, AKR1B1, KLK2, SMARCA2, PCP4, RERE, CCNB2, PMP22, PCOLCE2, PCLAF, PDE10A, CDC25B, ATP13A3, TFPI2, DLGAP5, CCL2, AKR1C1, CCL4, NEO1, SMYD2, FOXM1, PLS3,
KRT81, SPRY1, BAG2, FMOD, M6PR, FASTKD5, EML3, ACTL6A, NF1, MAGEA6, RIN2, GPD1L, F13A1, MPPED2, MT1M, KANK1, ENPP2, ALDH1A1, CCNA2, NETO2, ADGRF5, DYNC1I1, MANSC1, LY75

Down-regulated or lower (242):
NSDHL, KLF2, SQLE, HECA, HAMP, SLC2A10, CTH, PARP2, DDIT4, ANXA3, MAPT, PGLS, GOT1, EEF1A2, CRYAB, OLFM1, RPS27L, BRD2, EHD2, KLK10, JUND, CAPG, CTSD, HTRA1, XBP1,
PDCD4, ALAS1, ANXA6, VNN1, MYL9, KLF6, MCUR1, NOTCH2NLA, TFF1, HBB, EEF1D, NDUFB7, NUP93, ELOB, BAX, ATF4, MPC1, C7, CRABP2, HOOK2, CRELD2, TSC22D3, ASAP3, GAS1, RRAS,
NOSIP, RPS25, MGLL, LDLR, FICD, PLCG2, PEG3, DHCR24, NPDC1, ZSCAN18, SH3TC1, PRKACA, ORM1, IFITM1, SUPV3L1, PROM1, NBPF10, RBP1, NCOA3, DHCR7, DDIT3, TXNIP, CYP51A1, ID2, LEPR,
SORBS3, PPIB, KRT13, HSPB6, ATP5MC2, FKBP5, ERG28, IGFBP5, EZR, CLTB, RNASET2, SPIN1, UGCG, LGALS4, IGFBP2, ATP6V1G1, TECR, STC2, SCUBE2, CLDN3, BBX, ASMTL, GPC1, CEBPG, ZNF274,
DYRK3, EIF5A, EPS8L1, CRNN, FASN, CHMP2A, PPL, WIPI1, TYROBP, ATF5, RUNX3, BGN, ACKR3, AGXT, TRIB3, GSTZ1, GADD45A, CDK2AP2, THBS2, CRABP1, TM4SF4, FCGBP, RAB14, PELI1, CHD1,
THEMIS2, EIF3G, HOPX, YPEL5, HERPUD1, GAL, CHST15, AZGP1, NANS, HSD17B7, PLAAT3, TSPO, NUPR1, SUSD4, RHOD, CLEC3B, HEATR1, CSNK1A1, GAA, DNAJB1, IFI6, G0S2, KLF7, DHRS2, INSIG1,
KRT23, CDK9, CLU, BRD4, FOXO3, ASS1, SH3BGR, SH3BP5, CLIC3, ECM1, ANXA10, XPNPEP1, MSMO1, EIF5, RRAGD, P4HB, NNMT, IDI1, HMGCS1, MAP1LC3B, TFF2, LBP, MKNK2, SCGB2A2, ZNF91,
CIRBP, CCND3, RARRES2, FABP4, IL6ST, ASNS, CDCA4, F9, METRN, RPL36, TRIM29, TRAPPC6A, PCK2, HLA-C, PSAT1, HSPA5, PEMT, OGA, RRBP1, STK10, DEFB1, DLK1, PYCARD, SSR4, SEL1L3,
SERPINB5, PJA2, SCD, SHB, IER5, ZNF165, SLC17A5, SLC38A1, SLC24A3, POLD4, IGFBP4, TNNT1, PXDN, PIP, LAPTM5, SLC1A4, GPX4, BLNK, FBP1, ZNF451, NQO2, ARMCX3, RABAC1, DDAH2, EMP3,
PMAIP1, L1CAM, CDKN1A, SRPX, HSPA13, KLF9, SLPI, ZBTB43, CUTA, CBS, THBS4, CYBA, GPM6B, ACAT2, DNAJB9, ARHGAP29, PURA
